# PPHLN1

Organism: Homo sapiens
Source: CM4AI KOLF21J CRISPRi Gene Perturbation Atlas, Harmonizome

Up-regulated genes (321):
DNAJC5G BMX NTNG1 TMT1B LY6E OR1B1 SLC5A7 OR56A3 MPP4 TMEM212 CYP26A1 SPDYE2B IFNLR1 CXCR6 CLPTM1L NLRP3 TNS4 MAP3K7CL CD163L1 CCL18 GDF3 HGSNAT GPR37L1 KLHL6 CSTL1
SH2D1B HCN1 SIGLECL1 SPAG8 CYP7B1 C9 GSTM5 SGK2 PLEKHG7 DDB1 MNX1 ACTN2 POTEF RPS6 PROB1 APOA2 ALG10B EPHA2 TPPP2 EBLN2 TEX12 VAV1 FASTKD4 HSPD1 BCO2
CASS4 NOM1 ARGFX MYH15 PRSS22 COL22A1 FRMPD2 CASK CLDN22 CENPE PCDHAC2 OR3A2 LAMP5 CCDC198 ANAPC11 GNGT1 PRDM9 TRARG1 B3GNT6 RPS6KA5 CHODL DNM2 NONO DOK1 TBC1D5
KIN RPL11 NFIB SSTR3 ADRB3 SCPPPQ1 HNF1B IL1R2 ZNF638 FER1L6 MAGEC3 OR9Q1 DNASE1L2 ERCC6 NWD2 TBCE DEDD2 MMRN1 TOP2A P2RY2 ESPL1 CA12 ATP13A5 TPPP MMP3
ZNF566 OPCML IRAG2 GSG1L2 CHM KCNJ4 SPEM1 ZNF534 ARHGAP28 SIGLEC15 TRPM8 CHKA SMIM45 NRDE2 ZAR1 SOX10 SH3YL1 RGS4 LHX5 GCH1 PRKG1 DRD3 LZTFL1 CD48 BICD1
HEPH KPNA2 SPNS2 DCST2 WSCD1 VIT BGLAP CACNB3 TRAFD1 RPL27A ZC3H12D PNMA8B SHISA3 IQCN GPR37 NEFH ADGRV1 DMBX1 PTPN6 TCN1 ZNF850 FAM229A NPIPB8 COL11A1 TRIM38
SLC2A5 TSLP PDZD9 DMP1 CRHR1 LRRC74B GRAPL TRIM74 LYPD5 UBE2C GDPD3 GTF2A1L CCR8 MEOX1 DYNC1I1 ATP6V1C2 ZBTB16 RNPEP FAM167B ABCE1 FNBP1L SLF1 EVPLL SFXN3 SPINK14
SPEGNB PFKFB1 PLPPR1 GCNT3 CHRM3 TDRD1 AGK ARHGEF18 OR56A4 SPIN2B PGP TSKS CD99 SAXO3 YPEL4 SYT15 C22orf42 CFAP126 MROH9 RYR2 IL2RB STEAP4 GPR12 PRMT8 MAG
FOLR1 GPR85 SUN3 PENK SLAMF1 RTCA MARCHF11 WDR70 HAPLN4 SLC7A4 TTK ACE2 CCZ1B TMEM106C FAM110C DRD5 CLPTM1 WDHD1 TUFM KCNN4 COX8C EIF2AK3 AGL HMX3 OR2A5
THRSP SYNPO CALHM4 MUSK ARMCX5-GPRASP2 LTBP3 GRIK2 IFIT3 IL33 PDE5A GP1BB NR5A1 PMEL OVOL3 OR2T8 GABARAPL2 CFH COXFA4L2 SH3TC1 PCDHGA9 CYP2C18 GABRG2 TRPV5 CAV2 CRYGC
FCAR SHISAL1 G6PC3 NRXN3 AP1M2 LYNX1 ITGAV KL FGF12 ICAM5 CCNG1 SPINK5 MRPS21 SERPINA11 ZNF280C TMPRSS11D GJB3 CLEC20A CLEC4G LAMA2 ST6GALNAC1 FGGY MTTP SHISA7 UCP1
GRM7 RAD21L1 ACKR2 PRSS21 ACRBP NME7 ZNF777 POU6F2 CEP104 GSK3B LY6G5C CLEC2A LAMB4 SYCP1 ZNF611 AKAP7 HBA2 DEFB109B ZNF705D MAGEE2 ANKLE1 RTP3 NECTIN4 RNASE7 PRRT1B
RPL12 SLC25A34 TF CFHR4 CD53 ABCG4 SLC25A41 PUDP SPDYE6 COA5 C11orf91 TOMM20L CDCA2 ASCL3 RAB36 CD160 KCNA5 FGFBP1 GALNT15 USB1 PDE1A
